# ATM knockdown human GSE1676 sample 1865

Organism: Homo sapiens
Source: Enrichr library Gene Perturbations from GEO
Set type: genes differentially expressed after knockdown, knockout, mutation or overexpression of the named gene
Resource: http://www.ncbi.nlm.nih.gov/geo/

Up-regulated or higher (310):
MCM2 DCXR ANXA2 RFC4 LMNA NMU HK1 FABP5 PSMD5 PSMD8 NDUFB8 RPS29 AGPAT2 FEZ1 SLC25A5 GLDC RPL4 RPL41 SNRPD2 ARF1 SULT1A1 DYNLT3 SHMT2 GYS1 BNIP3
HDGF TARS1 TBCB PSMC6 NACA CTSL ANXA7 ATP5MC3 EIF3A PBK TIMP1 RPL35 COX7B UBA2 RHOA RPS12 TKTL1 COX5A KRT8 GYPC HNRNPA2B1 CDK1 ENO1 CA2 PSMB7
DNM1 RPL30 HSPA14 EIF3K COX6C GOLPH3 H1-0 ATF4 PGK1 RPLP2 RPL11 BIRC5 UCP2 TENT4A SUB1 KIF5B TPI1 SNRPG ACTR3 BTF3 RPL18AP3 RPS15A DPM1 PKM ACOT7
OAT RUVBL2 HPRT1 PSAT1 RHOC RPS19 TMEM147 ATP1B1 U2AF1 NPM1 RRM2 ALDH18A1 MORF4L2 GMPS SOD1 NPDC1 LSM4 RPS23 TPX2 COCH COX6B1 RPS6 AP2S1 ECHS1 FXYD5
CLTA PTP4A2 MAT2B SUMO3 AURKA IDH1 ATP2A2 TRIB3 ATP5MJ BHLHE40 NOP53 MMD BCAP31 UQCRH ID3 CDC123 NEFL SLC16A1 MRPL3 PRC1 RPL37 CARS1 KIF5C RPL28 UBE2E1
PFKP SEPHS1 RAB1A PLK1 DDX39A PSMA3 JUND SDHAP1 CLPTM1 RNASEH2A CKB INPP5A MDH1 ANXA1 EIF3M GATA3 SERP1 YARS1 PPA1 S100A10 CDKN3 PSMC4 RACGAP1 GLUL PSMC3
MAP2K1 PTTG1 KPNA2 CKS2 SEPHS2 RABAC1 RPL36A UQCRFS1 CD63 MRPS30 EIF2S2 COPS2 LDHA POLR1D MDK RPS25 ALDOA PSIP1 RAD23B CALM3 SELENOP ACLY RBBP7 PLP2 VDAC1
SLC1A5 TRIP13 RPL8 DSTN ADD3 MGST3 PRMT1 LGALS3 NUCB1 HSPD1 SF3B1 IER2 CCT8 PPP1CC EIF4H HEXB RACK1 ATP5F1B IFITM2 UBE2M LTA4H RPL14 AP2M1 HSP90B1 CLU
ZWINT RPS14 PLS3 ANXA11 TKT RAD23A NUSAP1 NPTX1 RPS24 SMC4 ARHGDIA OXA1L RPL37A PRPF19 UQCRC2 RPL39 DDX21 RPLP0 CSNK1A1 RPL36AL CDC25B PKP3 NCOR2 PPIF RRAGA
CTBP2 UBE2C CITED1 CCT4 RPL27 RNPS1 PGRMC1 FKBP1A DDOST PRIM1 LDHB KRT18 KRT19 ASS1 GSTO1 ASNS IFITM3 TXN CTNNAL1 IARS1 CCND2 EEF1A2 SNRPB RPL12 ATRAID
ARL3 NDUFS2 MTHFD1 EIF1 VAMP8 B2M IDH3B RPS3 MAZ NDUFS6 CKS1B PDCD6 AARS1 BUB3 STOML2 RPS5 MXI1 RPL9 GAPDH RPL24 HSPA1B OAZ1 IMPDH2 TM9SF3 PHGDH
RPL18 PFN2 GDI2 GSTP1 TUBA1A CSNK2A1 RPL13A CD9 SNRPB2 ATP6AP2 MTHFD2 PGAM1 ZMPSTE24 RPL7 UBE2S TAGLN2 CAPNS1 EIF3H ODC1 SRSF2 COL2A1 CDC20 STUB1 EPCAM ATP1A1
RPS16 JPT1 CCT3 TIMM23 LARP1 TBCA RPL7A NOP56 PHYH RAB5A

Down-regulated or lower (290):
FBXO7, SRP19, UQCRQ, PSMD1, UBB, PFN1, ATP5MC2, PUDP, TUBB3, PSMG2, ZNF24, TUBB4B, H2AC18, PPP4R1, POLR2E, CDH2, LSM7, CLTC, FAM8A1, PIN1, PI4KAP2, CSRP2, ATF3, NDUFS5, SCML1,
COX4I1, SEPTIN2, HEY1, KATNB1, HAX1, ACTB, UQCR11, SLC39A6, UQCR10, FLOT2, RPS4X, PRPF8, DNPH1, RPL23, CDC5L, STARD7, PIK3R3, NONO, RPL38, MTCH1, SMARCE1, ZNF207, DNMT1, PAFAH1B1, MBD3,
USP14, FDPS, PACSIN2, PIN4, FOXC1, YWHAE, ACACA, AKR1B1, H2AZ1, H2BC12L, CIRBP, PSMD7, EIF1AX, BYSL, CSDE1, FHL1, GTF2IP1, NDUFA6, YBX1, PRPS2, GPX4, RTL8C, CBX1, FOXO3, SLC25A3,
LAPTM4A, EMC8, NFKBIA, EIF3CL, HMGN2, TIMM13, EEF1A1, RTCB, SNRPD3, COXFA4, PDHA1, GABARAPL2, PDF, ANXA5, ELOVL5, RPL26L1, KDM6A, AASDHPPT, MSL3, HMGN1, KHSRP, NDUFC1, CYCS, NIPSNAP1, MCM5,
PARP1, TTC3, TP53, COPS3, PTOV1, TYMS, AGPAT1, CSNK2B, UBA1, MEA1, PRRC2A, SC5D, CD83, SOX4, PSMA2, RPS8, RPS3A, RAB9A, MYL6, TIMM8B, RPL13, ECI2, TAF10, HSPA8, H2BC12,
KDELR2, LSS, EIF3D, NDUFB11, PCSK1N, RAC1, TMSB15A, USP9X, MORF4L1, GMNN, COX7A2, HLA-C, ARPC1A, FBN2, TFAP2A, MAGED1, MCL1, USP11, H4C3, MAGED2, PTMA, ARF4, RPS10, RPS7, STK38,
TPT1, GNB1, MRPL40, TMSB10, EEF1E1, MCM3, ABCF1, ZBED1, SKIC2, DGCR6L, TIMM17B, COX6A1, SRSF6, SMC1A, YBX3, RND3, PEA15, TUBB, PSMA1, LAMP1, HSP90AB1, TXNL1, MARCKSL1, CAPN2, G3BP2,
ARAF, EIF4G2, RPS28, PSMB1, TAPBP, ACTG1, NELFE, E2F3, PARK7, PITPNB, MAP1LC3B, RPL34, GSTA4, NGRN, UBE2D3, RPA1, SMARCA4, CARHSP1, UFD1, XIST, HSD17B10, VAMP3, DEK, GGA1, HLA-A,
HYOU1, EEF2, RPL19, RNF4, ID4, XRCC6, TPP1, ATP5F1D, GABARAP, BRD2, MRPS7, TOMM22, ATXN10, CCNG1, FXR2, RBM4, PSMB3, H2AZ2, TPR, TNFAIP3, PABPC3, SNHG32, RPL23A, RANBP9, RPS27L,
NDUFB2, OFD1, MAP2K2, TXNL4A, IER3, SSR2, RC3H2, BAG6, DYNLL1, RAB5IF, HNRNPM, MACROH2A1, SRSF7, UCHL1, CYB5R3, NUP153, UXT, CCNI, MRPL49, H2BC5, MIF, TRAPPC2L, EIF4ENIF1, GINS2, DRG1,
SNRPC, ATP6V1F, CUTA, H3P6, GPC3, HDAC6, NDUFA2, GEMIN4, H1-2, RPL36, DDX39B, SLIT2, NDUFV2, HUWE1, RPL10A, UBL5, VCAN, SAT1, ACO2, CD99, RPL17, IFT27, ITGAE, SQLE, RPS27,
NUCKS1, SPAG7, LBR, MYD88, RPS18, VIM, TSC22D1, SNRPF, ADAR, ATP5F1E, EIF3G, RANBP1, G3BP1, GOT2, USP22

Study: GSE1676
